Silodosin_SW 1088
Homo sapiens, Harmonizome dataset Tahoe Therapeutics Tahoe 100M Perturbation Atlas

Silodosin perturbation in SW 1088 cell line (Tahoe Therapeutics)

Set type: drug perturbation
Association: gene-drug perturbation associations by differential expression of gene following drug perturbation
Measurement: gene expression by RNA-seq

Increased expression (100):
COL1A2, COL1A1, ZC3HAV1, MT2A, SPARC, CAV1, FAT1, SYNE2, UBA6, DDX5, ADAM10, PTBP3, NRG3, FXR1, CALD1, PICALM, CSDE1, NALF1, TPM3, HSP90AA1, UBAC2, MEF2A, ANKRD17, ALCAM, ETV6,
ABLIM3, FBXL17, GMDS, ARPC2, KIF1B, BICC1, MSI2, NFAT5, MX2, SMAD3, SIPA1L1, SETBP1, FUBP1, S100A6, ATP13A3, NIPBL, SH3KBP1, ITGA6, LDHA, EIF4A2, RERE, TUBB, AGFG1, ATG10, RARB,
RAD50, CD44, TBK1, SNAP25, OASL, PLS3, INHBA, RBM25, EIF4G3, PSMA6, TXNRD1, ANKRD13C, ACTR2, MAGI3, SNTB1, ECPAS, MAP4K4, THBS1, RPRD2, RBPJ, CSF1, VMP1, GSK3B, PRRC2C, DPYSL3,
ARID2, SRPK2, NPM1, FUT8, MBTPS2, NAALADL2, DDX1, TCF12, NF1, PLSCR1, SLTM, CCDC14, HIF1A, YWHAQ, PDZRN3, NFKBIZ, STK17B, HSPB1, ZRANB3, PLOD2, CSNK1G3, RABGAP1L, GPAT3, SPAG9, DIP2B

Decreased expression (100):
HSPA5, GAPDH, HSP90B1, VIM, IGFBP3, COL6A3, TGFBI, TIMP3, TMSB10, CANX, LOX, HLA-B, NDRG1, NRXN3, CDH13, ERRFI1, AHNAK, FN1, SDC4, F3, FAM13A, COL5A1, COL6A2, GFPT1, TMEM158,
STC1, AKAP9, SEMA5A, CALR, HOOK2, GNB1, SPDYA, LOXL2, AP3B1, ZCCHC7, EFNA5, RABGEF1, HM13, PRELID2, LIMS1, LMAN1, GBE1, TTC3, ZSWIM6, COG6, MORF4L2, KMT2C, ARL6IP1, TPT1, COL6A1,
SEC31A, GOLGA4, HDLBP, HLA-C, ANKRD11, HIP1, PRSS23, GOLGB1, PDIA3, TM4SF1, MARCHF6, TFPI, FBXO11, MYH9, PTGES2, CADM1, BIRC6, BACE2, RUNX1, ZNF395, HMGA2, RAB1A, ANKIB1, ITCH, CALU,
PSD3, LRRFIP1, AFF4, SCFD1, VEGFA, AKAP12, ELL2, TRA2A, DYNC1H1, RPS8, HLA-A, PFKFB4, PDIA5, PAG1, CNOT1, MCL1, RPL31, CLTC, PDLIM5, TBCA, PRKRIP1, INTS6, COG5, CDK13, LGALS1
